# CRCGN015_MCF10A.WT.HP_24H:M15

Organism: Homo sapiens
Source: Harmonizome dataset Carcinogenome Chemical Perturbation Carcinogenicity Signatures
Set type: small molecule perturbation
Association: gene-small molecule perturbation associations by differential expression of gene following small molecule perturbation
Measurement: gene expression by L1000 assay

1,2-dichloroethane 10.76 um perturbation at 24 h in MCF10A.WT.HP (Carcinogenome)

Increased expression (23):
- ABHD4 (abhydrolase domain containing 4, N-acyl phospholipase B)
- TLR4 (toll like receptor 4)
- ABCC5 (ATP binding cassette subfamily C member 5)
- SLC25A14 (solute carrier family 25 member 14)
- CASP2 (caspase 2)
- AGL (amylo-alpha-1,6-glucosidase and 4-alpha-glucanotransferase)
- RBBP5 (RB binding protein 5, histone lysine methyltransferase complex subunit)
- SSR3 (signal sequence receptor subunit 3)
- SBNO1 (strawberry notch homolog 1)
- TSEN2 (tRNA splicing endonuclease subunit 2)
- GET1 (guided entry of tail-anchored proteins factor 1)
- PPP3R1 (protein phosphatase 3 regulatory subunit B, alpha)
- TBX2 (T-box transcription factor 2)
- WIF1 (Wnt inhibitory factor 1)
- C5AR1 (complement C5a receptor 1)
- FBXO11 (F-box protein 11)
- MAP3K1 (mitogen-activated protein kinase kinase kinase 1)
- OSTF1 (osteoclast stimulating factor 1)
- GSR (glutathione-disulfide reductase)
- NUTF2 (nuclear transport factor 2)
- HNRNPH1 (heterogeneous nuclear ribonucleoprotein H1)
- MTA2 (metastasis associated 1 family member 2)
- CRIPT (CXXC repeat containing interactor of PDZ3 domain)

Decreased expression (9):
- RNF167 (ring finger protein 167)
- MPC2 (mitochondrial pyruvate carrier 2)
- DNAJA3 (DnaJ heat shock protein family (Hsp40) member A3)
- HAT1 (histone acetyltransferase 1)
- TENT4A (terminal nucleotidyltransferase 4A)
- DYNC1I2 (dynein cytoplasmic 1 intermediate chain 2)
- GPAA1 (glycosylphosphatidylinositol anchor attachment 1)
- LMF2 (lipase maturation factor 2)
- GDF15 (growth differentiation factor 15)
